Imiquimod (maleate)_RKO
Homo sapiens, Harmonizome dataset Tahoe Therapeutics Tahoe 100M Perturbation Atlas

Imiquimod (maleate) perturbation in RKO cell line (Tahoe Therapeutics)

Set type: drug perturbation
Association: gene-drug perturbation associations by differential expression of gene following drug perturbation
Measurement: gene expression by RNA-seq

Increased expression (100):
DLC1 LPP ZNF292 RBPJ HSP90AB1 TRIO UBR5 ELL2 FNDC3B SBF2 LAMB3 HSPA5 OSBPL8 FMNL2 FLNB MMAB PBX3 RPL4 MKLN1 PARD3 NAP1L1 ARHGEF28 KMT2E FHIT TTR
BIRC6 CALD1 WAC BNC2 EXOC4 LCORL RAD51B USP3 IGF2BP2 FRMD4A MAP4K5 ZCCHC7 ZMYM2 SETD5 P4HA1 RASA2 COG5 PTK2 TSC22D2 APP SMURF2 AP3B1 DENND1A KDM3A CALR
GBE1 ATP13A3 PTBP2 ADAM9 HSP90B1 CD2AP PPP2R2A PGK1 POU2F1 SRPK2 NAMPT ANO6 STRN3 DGKI NF1 ERC1 PAWR PSME4 BRWD3 TPD52 CORO1C SSR3 FOXO3 SMYD3 PHC2
KDM6A ITCH TNKS NUP58 FEZ2 FNIP1 DHX15 TRPM7 RPL3 OGA DYRK1A WDR43 EIF4B VCL ECT2 CDC73 BRWD1 LDHA XPO1 SUPT3H HIVEP2 RNMT CACNA2D1 DLG1 MXI1

Decreased expression (100):
- ACTG1 (actin gamma 1)
- MT2A (metallothionein 2A)
- EXT1 (exostosin glycosyltransferase 1)
- ABL2 (ABL proto-oncogene 2, non-receptor tyrosine kinase)
- POTEF (POTE ankyrin domain family member F)
- RPS6 (ribosomal protein S6)
- ASAP1 (ArfGAP with SH3 domain, ankyrin repeat and PH domain 1)
- RPS2 (ribosomal protein S2)
- RPL35A (ribosomal protein L35a)
- TNFRSF10D (TNF receptor superfamily member 10d)
- RPL9 (ribosomal protein L9)
- RPL7 (ribosomal protein L7)
- TXNRD1 (thioredoxin reductase 1)
- RPL23 (ribosomal protein L23)
- SPRY4 (sprouty RTK signaling antagonist 4)
- TIMP1 (TIMP metallopeptidase inhibitor 1)
- IFI16 (interferon gamma inducible protein 16)
- ETS1 (ETS proto-oncogene 1, transcription factor)
- SGMS2 (sphingomyelin synthase 2)
- MAP1LC3B (microtubule associated protein 1 light chain 3 beta)
- EGR1 (early growth response 1)
- RECQL (RecQ like helicase)
- NABP1 (nucleic acid binding protein 1)
- GAPDH (glyceraldehyde-3-phosphate dehydrogenase)
- DDX5 (DEAD-box helicase 5)
- SERPINE1 (serpin family E member 1)
- LOC112694756 (uncharaterized LOC112694756)
- STAT1 (signal transducer and activator of transcription 1)
- EIF1 (eukaryotic translation initiation factor 1)
- MCL1 (MCL1 apoptosis regulator, BCL2 family member)
- RPL38 (ribosomal protein L38)
- ARHGAP22 (Rho GTPase activating protein 22)
- RPL26 (ribosomal protein L26)
- SP100 (SP100 nuclear body protein)
- ITPR2 (inositol 1,4,5-trisphosphate receptor type 2)
- TASOR2 (transcription activation suppressor family member 2)
- LARGE1 (LARGE xylosyl- and glucuronyltransferase 1)
- RPLP1 (ribosomal protein lateral stalk subunit P1)
- CALM1 (calmodulin 1)
- EEA1 (early endosome antigen 1)
- TM4SF1 (transmembrane 4 L six family member 1)
- SAMD9 (sterile alpha motif domain containing 9)
- RPS20 (ribosomal protein S20)
- DENND4A (DENN domain containing 4A)
- RPL34 (ribosomal protein L34)
- TUBB4B (tubulin beta 4B class IVb)
- MYO9B (myosin IXB)
- RPL36 (ribosomal protein L36)
- ASCC3 (activating signal cointegrator 1 complex subunit 3)
- PTMA (prothymosin alpha)
- SHANK1 (SH3 and multiple ankyrin repeat domains 1)
- CASP4 (caspase 4)
- SCLT1 (sodium channel and clathrin linker 1)
- HELZ2 (helicase with zinc finger 2)
- RBM25 (RNA binding motif protein 25)
- EIF2S2 (eukaryotic translation initiation factor 2 subunit beta)
- ZNF706 (zinc finger protein 706)
- TUT7 (terminal uridylyl transferase 7)
- ARL15 (ARF like GTPase 15)
- S100A10 (S100 calcium binding protein A10)
- GFPT2 (glutamine--fructose-6-phosphate transaminase 2)
- RPS27 (ribosomal protein S27)
- ERBIN (erbb2 interacting protein)
- PITPNC1 (phosphatidylinositol transfer protein cytoplasmic 1)
- JUN (Jun proto-oncogene, AP-1 transcription factor subunit)
- RRBP1 (ribosome binding protein 1)
- S100A9 (S100 calcium binding protein A9)
- EFNB2 (ephrin B2)
- RPL32 (ribosomal protein L32)
- SPIDR (scaffold protein involved in DNA repair)
- ALCAM (activated leukocyte cell adhesion molecule)
- PLAUR (plasminogen activator, urokinase receptor)
- UPP1 (uridine phosphorylase 1)
- GLIPR1 (GLI pathogenesis related 1)
- CENPF (centromere protein F)
- MAGI3 (membrane associated guanylate kinase, WW and PDZ domain containing 3)
- VPS13B (vacuolar protein sorting 13 homolog B)
- RPS29 (ribosomal protein S29)
- IFI6 (interferon alpha inducible protein 6)
- ATF4 (activating transcription factor 4)
- MYO9A (myosin IXA)
- CDCP1 (CUB domain containing protein 1)
- GPATCH2L (G-patch domain containing 2 like)
- NFKBIZ (NFKB inhibitor zeta)
- ARHGAP31 (Rho GTPase activating protein 31)
- FBXL17 (F-box and leucine rich repeat protein 17)
- HLA-C (major histocompatibility complex, class I, C)
- IMMP2L (inner mitochondrial membrane peptidase subunit 2)
- RPL12 (ribosomal protein L12)
- PHF20L1 (PHD finger protein 20 like 1)
- WNT2B (Wnt family member 2B)
- RPL8 (ribosomal protein L8)
- DHX36 (DEAH-box helicase 36)
- PNPLA8 (patatin like domain 8, phospholipase A2)
- RAPGEF2 (Rap guanine nucleotide exchange factor 2)
- TPX2 (TPX2 microtubule nucleation factor)
- SERPINB1 (serpin family B member 1)
- RPS24 (ribosomal protein S24)
- SKI (SKI proto-oncogene)
- AHI1 (Abelson helper integration site 1)
